nalmefene
Homo sapiens, Harmonizome dataset LINCS L1000 CMAP Chemical Perturbation Consensus Signatures

Set type: small molecule perturbation
Association: gene-small molecule associations by differential expression of gene following small molecule perturbation
Measurement: gene expression by L1000 assay

Increased expression (4):
- E2F2 (E2F transcription factor 2)
- LAMA3 (laminin subunit alpha 3)
- TIMM17B (translocase of inner mitochondrial membrane 17B)
- STAP2 (signal transducing adaptor family member 2)

Decreased expression (3):
SNAP25, CD40, MAL
